Econazole_SNU-1
Homo sapiens, Harmonizome dataset Tahoe Therapeutics Tahoe 100M Perturbation Atlas

Econazole perturbation in SNU-1 cell line (Tahoe Therapeutics)

Set type: drug perturbation
Association: gene-drug perturbation associations by differential expression of gene following drug perturbation
Measurement: gene expression by RNA-seq

Increased expression (100):
TXNRD1 FLNB ANK2 SCD LDHA DSCAM PYGB GBE1 IARS1 NFIA TMEM65 NBAS ZCCHC7 NUP58 CAMTA1 YEATS2 CYP51A1 ERO1A KDM3A ZFC3H1 NQO1 RBPJ SLC38A2 PSAT1 MORF4L2
TRAK1 ATM ZBTB20 PDGFC EFNA5 ZEB1 GOLGA4 TMEM135 SLC25A26 SLC7A11 ELOVL5 TRPM7 SREBF2 VMP1 PDK4 UBR5 PRELID2 EXT1 MON2 SMYD3 CITED2 TENT4A PCGF5 TJP1 TMEM39A
TTC3 TBL1XR1 NCKAP1 FAM117B KDM6A RHBDD1 NBEA WDFY3 AUH SOX6 ASNS PUM2 UBR4 METTL15 KIF16B SEC24D COG6 PLK2 EP300 COG5 CDC42BPA FNIP1 SLC38A4 GNL3 GARS1
EPG5 DYRK1A DOCK3 RICTOR YARS1 BRWD1 ELP2 ARID1A MTHFD2 USP36 BTAF1 FAM13A MBD5 ZNF608 XPOT RAB27B ERRFI1 EGLN1 PAQR3 EMSY SEC63 AARS1 PPP2R2A SERGEF THOC2

Decreased expression (100):
PTMA, GAPDH, AHNAK, RPS6, PKM, TPT1, RPS8, BMP10, VCL, RPL35A, RPLP1, HSP90AA1, B2M, ACTG1, FOXP1, RPL31, S100A6, RPL34, RPL23, PFN1, TMSB4X, RPS19, RPLP2, RPL19, ARL4C,
RPLP0, HNRNPA2B1, HSPA5, HNRNPU, RPL12, HSPB1, NUCKS1, RPS13, RPS27A, RPL26, MKI67, S100A4, DLG1, DIAPH3, RPS3, TOP2A, RPS23, MYL12B, RPL9, S100A9, CALM2, RPL37A, RPS25, STAT1, EML4,
B3GALT1, RPL7A, RPS12, SERPINB1, RPL11, TPM4, NAV2, HSP90AB1, HNRNPA1, RPS21, RPS14, SMC4, RPL32, RPS11, RPS29, EEF2, TMSB10, PABPC1, RPL8, KPNB1, EBNA1BP2, YWHAB, RHOA, CPED1, RPL36,
RPS16, TNFRSF11B, HSPD1, POTEF, RPL37, CENPF, RPS24, PTMS, EEF1G, ARID4B, NAP1L1, RPL36A, PRDX2, ENO1, MYO5C, RPL27A, HSPH1, EMP3, GLI3, RPS17, RPL5, NFAT5, EIF2AK2, HNRNPR, HJURP
